Gene set: CRCGN013_HEPG2_24H:A10
Species: Homo sapiens
Database: Harmonizome dataset Carcinogenome Chemical Perturbation Carcinogenicity Signatures
Description: n-(9-oxo-9h-fluoren-2-yl)acetamide 2.53 um perturbation at 24 h in HEPG2 (Carcinogenome)
Set type: small molecule perturbation
Association: gene-small molecule perturbation associations by differential expression of gene following small molecule perturbation
Measurement: gene expression by L1000 assay

Increased expression (21):
CHN1, MAMLD1, MLLT11, BZW2, CARMIL1, PPARG, NR3C1, DENND2D, MAN2B1, CTSL, SFTPB, HLA-DRA, HLA-DMA, SRC, MVP, LOC122526780, ADAT1, NFKB1, GPER1, PRR15L, FHL2

Decreased expression (26):
CNDP2 IARS2 HACD3 RUVBL1 CDKN1B GDF15 SUPV3L1 CCNB2 TARBP1 CRELD2 SLC7A5 DNTTIP2 YME1L1 UGDH HMGCS1 CCDC86 TLCD3A FGFR4 ST6GALNAC2 FDFT1 EDN1 DDIT4 TCFL5 CLXN LDHD
APOE
